Organism: Mus musculus (genes given as human orthologs)
Source: ChEA3 benchmark signatures
Content: genes that go up after a single transcription factor is knocked out, knocked down or overexpressed (GEO study)

Genes (248):
SIGMAR1, SUN2, IGF1R, IFITM2, SSBP2, KRT5, H3C2, NOTCH2, GCHFR, H3-3B, TMEM45A, ECM1, KLK6, ASPRV1, TUBA1C, MAPK1IP1L, ZDHHC5, FRRS1, ANXA2, KLF10, FAM162A, PTGR1, SLC39A8, IL6ST, SLC8B1,
DEGS1, SLPI, H2BC8, ATF2, NRARP, YWHAH, RPL41, ACAA2, SLC25A3, DYNC1H1, H4C9, THEM5, CNFN, HNRNPA2B1, MT-CO2, SLC9A1, MT2A, ID2, S100A11, SNORA73B, PALMD, NPM1, PPP1CC, CPEB2, H4C3,
CLCA4, EPHX3, SAMHD1, SNORA52, CRABP1, ATP6V0C, PRUNE2, SARNP, LARP1, UBA52, SNAPC3, KCTD1, RPS7, SERPINB10, MALL, DDX5, BST1, IFNAR2, HNRNPK, NPTN, VDR, PMP22, EEIG2, SERPINB11, LGALS3,
CERS2, H2AC7, HSPA1B, UPK1B, POLR2F, BARX2, PSMB4, S100A10, BCL2L11, STEAP4, RPL10, HNRNPL, PLLP, H19, ACADL, SUMO2, LDHA, H2AC21, NOP10, KLK10, STAT3, HUWE1, PCNA, SON, SACK1A,
FABP5, KRT6B, DNASE1L3, SERPINB2, HNRNPU, NDST1, DHRS9, MKI67, PLBD1, PTPRJ, ATP1A1, NAA20, ERRFI1, PFN2, CLU, LYPD3, TLCD3A, H3C3, TUBA1B, KMT2A, MT1A, ANXA1, MNDA, H2BC13, NIPAL2,
XIST, LDB1, SLC38A2, ATP1B3, IGFBP3, PRRC2C, H3C6, LY6D, CLINT1, AHNAK, H2BC7, DEFB1, H3C8, ANTXR1, AHR, NXF1, RPS26, CNEP1R1, CD9, FTH1, PKP4, LGALS7, CREBBP, TRA2A, RMRP,
HSD17B7, H1-3, H2AC15, EP300, SNX1, ESRP2, EIF4A1, ATP5MK, NFAT5, PGAM1, CYB5R3, NFIB, PHF5A, RPL38, PTHLH, ATP7A, NBEA, SNORA23, H4C2, RN7SK, DYNLL1, PSCA, MAL2, EMP1, IGF2R,
COX20, RBM3, H1-5, HNRNPD, CTDSP2, MYC, ATP5MC3, SOCS2, TPT1, PURA, ADGRE5, TYRP1, DCT, ALCAM, GRINA, ZFP36L2, CD2AP, H3C11, WFDC5, PGK1, LAMP2, PRELID1, RRM2, TUBA8, SNORA73A,
KRT15, RPS6, MSRB3, PTMA, H4C6, CLTB, IGF2, SFPQ, CEACAM1, ARID1A, KRT19, ST3GAL4, NREP, KRT17, MYL12B, UQCRB, MACF1, MALAT1, DHX9, SOSTDC1, PEG3, LRRC26, HSPA8, CCDC68, SNORA61,
H2BC9, KRT14, AQP3, SREBF2, SRRM2, STOM, H3C10, SDC4, RDH10, LY6G6C, RPL39, BIRC6, LRATD1, CDC42, TACSTD2, SNORA7A, GGH, ORM1, PNP, KRTDAP, CD24, GPX8, HSP90AB1

Experiment: OVOL1 KO MOUSE GSE55071 CREEDSID GENE 2560 UP
